Organism: Homo sapiens
Source: Harmonizome dataset Tahoe Therapeutics Tahoe 100M Perturbation Atlas
Set type: drug perturbation
Association: gene-drug perturbation associations by differential expression of gene following drug perturbation
Measurement: gene expression by RNA-seq

Increased expression (100):
AKAP12, NRG1, PTPRD, LIMCH1, NALF1, DDX1, GBE1, CDH10, MEIS2, REV3L, DPH6, LINGO2, GULP1, SCN9A, HSP90AB1, BPTF, SOS1, ZBTB20, MEF2A, LSAMP, CRH, SLITRK6, ATRNL1, PCDH9, FNBP1,
LRBA, UBR5, PLAT, ST6GALNAC3, ITPRID2, IGF2, CPED1, MAP1B, UNC5C, NDRG1, SYT1, P4HA1, MACF1, CADM2, DST, SMYD3, ANGPT1, PRKCA, ASPH, RAD51B, CENPF, TOP2A, B3GALT1, EXOC4, PCBP2,
TANC2, ZNF292, KCNIP4, NREP, FAM13A, ASCC3, DIAPH2, HMGA2, PABPC1, BNIP3L, ATXN1, N4BP2L2, TOX, PDE4D, ZNF638, RALYL, NPM1, BICD1, MSI2, KCNMA1, NBEA, MBTD1, PPFIBP1, MCL1, MAPK10,
SEPTIN9, PTPRM, CDH13, ENO1, DACH2, BCAT1, TCF12, PTPRK, DCAF7, SCG2, SPAG16, PLCB1, ATM, NFAT5, VEGFA, AHR, C1orf21, SLIT2, RBPJ, CDH2, AGAP1, PGK1, HSP90B1, AKAP13, MAML2

Decreased expression (100):
EXT1, RNF213, HIF1A, PTMA, DDX5, TPST1, RIGI, SP100, HSPA5, RPL23, ZFAND3, AKT3, NAMPT, RPS6, TPT1, KDM3A, STAT1, COL3A1, WAC, RPL38, ADAMTS9, HMGB2, LPIN1, LMNA, RPS24,
PDE10A, PARP14, ELF2, MX2, ARID5B, RPLP1, STRN3, COL1A1, YWHAZ, HNRNPU, NCOA7, HNRNPH1, SLMAP, FNDC3A, NME2, GLCCI1, OLA1, FRMD4A, LGR5, ACSL3, WDR43, DDIT4, MX1, SOD2, NPEPPS,
NFKB1, GATAD2B, PCNX1, UBE2H, GPC5, DNAJC1, ANXA2, GPCPD1, DDX60L, IFI16, NEK7, CCND1, ARF1, RPL26, TMSB10, RPL19, YME1L1, HERC1, KMT2C, PPP2R5E, H3-3B, TANC1, GNB1, SSBP2, RAB21,
PSME4, IFIH1, SQSTM1, TJP1, RPS2, RPL17-C18orf32, ZSWIM6, NAA50, PPP1R15B, ACTG1, PTGS2, PAXBP1, QKI, PNPT1, IFI44, RAB2A, RAD23B, AP3B1, OSBPL8, TRIM56, NPLOC4, EIF3E, PPM1D, COLEC11, TRIM37

Set: Filgotinib_CHP-212
Filgotinib perturbation in CHP-212 cell line (Tahoe Therapeutics)
